Organism: Homo sapiens
Source: Harmonizome dataset LINCS L1000 CMAP Signatures of Differentially Expressed Genes for Small Molecules
Set type: small molecule perturbation
Association: gene-small molecule associations by differential expression of gene following small molecule perturbation
Measurement: gene expression by L1000 assay

Increased expression (48):
UCP2, CD24, HYOU1, H1-2, CA12, DEPP1, SCGB2A2, NNMT, DIPK1A, ARHGAP1, HBB, 1060P11.3, TRIM2, GREM1, DPYSL2, EGLN3, CLEC3B, NPTX2, PLIN2, ARL4C, SCGB1D2, HSD17B6, ACKR3, PPP1R3C, ECM1,
EDN1, S100A8, TES, DUSP1, JUN, CREG1, MEST, REEP1, FOS, COXFA4L2, PAPSS2, H2BC5, ZNF395, TMSB15A, FXYD6, ENPEP, GAS6, GATA6, ENPP4, PRUNE2, TSC22D3, P3H2, GSE1

Decreased expression (25):
SERPINA3, BLTP2, TRAF4, HS3ST1, GRWD1, NOP16, EGR3, MXRA5, MYC, TGOLN2, FOSL1, NOLC1, LTF, MRPS2, S100A7, RPL36, RRP1B, IGFBP7, PRMT1, AKAP12, FABP5, CHL1, HOMER1, NME1, TIMM9

Set: BRD-A70155556_NP-001236_THP1_6.0_h_40.0_um
